Organism: Homo sapiens
Source: Harmonizome dataset LINCS L1000 CMAP Chemical Perturbation Consensus Signatures
Set type: small molecule perturbation
Association: gene-small molecule associations by differential expression of gene following small molecule perturbation
Measurement: gene expression by L1000 assay

Increased expression (13):
- CD9 (CD9 molecule)
- PSMD10 (proteasome 26S subunit, non-ATPase 10)
- CMAS (cytidine monophosphate N-acetylneuraminic acid synthetase)
- ZMYM6 (zinc finger MYM-type containing 6)
- VPS26C (VPS26 endosomal protein sorting factor C)
- ACAT1 (acetyl-CoA acetyltransferase 1)
- DCAF10 (DDB1 and CUL4 associated factor 10)
- UGT2B17 (UDP glucuronosyltransferase family 2 member B17)
- STX17 (syntaxin 17)
- NEK9 (NIMA related kinase 9)
- ATG4A (autophagy related 4A cysteine peptidase)
- UGT2B15 (UDP glucuronosyltransferase family 2 member B15)
- MAP2K6 (mitogen-activated protein kinase kinase 6)

Decreased expression (11):
VPS28, SUZ12, DNAJA3, HGH1, HEXA, NDNF, RPGRIP1, GPAA1, SLC52A2, RPS6, GGT1

Gene set: BRD-K12642652
